Organism: Homo sapiens
Source: Harmonizome dataset LINCS L1000 CMAP CRISPR Knockout Consensus Signatures
Set type: gene perturbation
Association: gene-gene associations by differential expression of gene A following perturbation of gene B
Measurement: gene expression by L1000 assay

Increased expression (250):
GNAS, IFIT1, IFI6, EIF5A, KRT7, IFIT3, GPRC5A, CHP1, CTNND1, EIF2S3, C3, SGK1, IFI44L, FOLR1, MX1, EVI2A, PEG10, ISG15, HTRA1, TNFSF10, TM4SF1, IFI44, H2AC6, ZDHHC6, GPX1,
RSAD2, SAT1, CEMIP, THBS2, IFI27, SERPINA1, TIMM22, LGALS3BP, THBS1, ABLIM1, MX2, L1CAM, CDKN1A, CFB, CLTB, IFITM3, NEBL, ISG20, CLIC5, BLNK, CASP2, H2BC5, SGCE, MSLN, CAST,
H1-2, BEX4, OAS1, SLPI, CADM1, OAS2, ATF3, MBD2, SP110, FDX1, UBE2L6, CD55, SSR3, MYOF, ANXA1, S100A2, IPO13, FTH1, LIMCH1, IFIH1, TRIM22, PLS3, HERC6, SP100, SH3TC1,
MVP, HSPA1A, LY96, ASPN, JUNB, ZNF91, EIF3H, BIK, CAPG, PHLDA2, TNFRSF12A, GPR137B, LHFPL2, PARP12, PTPRO, OAS3, PIEZO2, BTG3, EPYC, ACAA1, RALB, TCL1A, GPNMB, RGS4, CA2,
DNAJB2, TMBIM1, DOK5, F3, IFIT2, IL1R1, TGFA, CRABP1, STON1, TRIM29, PLXNB2, KRT8, AOC1, CD9, TLR7, OSTF1, SEMA3C, LMBRD1, SLC12A8, FGF1, SEMA3B, CXCL10, PSCA, ROBO1, COL11A1,
RSL1D1, SNHG32, KRT18, TM9SF3, MRPL18, HMOX1, DKK1, PDCD4, FBN2, IFI16, IFRD1, CFI, STAT1, MAIP1, LXN, TP53I3, MEN1, RGS10, CXADR, PTP4A1, CNTN1, GADD45A, DIPK1A, PDZD2, PITX1,
DPYD, ZMAT3, COL10A1, IRF7, DSP, ATP6V1H, C21orf91, LUM, GSTO1, PNMA8A, ASPH, WWC1, CYP17A1, RTP4, AHNAK2, FXYD3, DHX32, ALB, TAGLN2, PEG3, SUPV3L1, HDAC9, CEPT1, AKR1B1, SCPEP1,
ZC3H15, FADS3, HOXD1, PERP, TCEAL9, EPHA2, FN1, MT2A, TRPS1, EMP1, IRF9, MFAP5, HIGD2A, KYNU, PSMA7, NT5E, MME, KRT23, IFRD2, MAL, DNAJB9, F2RL1, TMEM140, CHEK2, ADIRF,
DEPP1, SPINT1, CD79B, REEP5, YIPF5, OASL, ALDH3B1, S100A10, BID, KRT5, MSR1, EGFL6, GHITM, SERPINA5, ALCAM, PITPNB, TGFBI, VTCN1, FLRT3, UCP2, TIMM8B, RUNX1, RPS27L, ATP5F1C, CTNNB1,
ACSL3, CD52, TRIM16, COX5B, RFTN1, MRPL22, OLFML2A, HSPA6, SECTM1, RRAGD, TIMM10, CDH6, MARCHF5, CHST15, TNIP1, ZNF706, SUSD4, MIR22HG, ABHD4, SYT17, TMEM59, ARF4, ID1, SAMD9, COPG1

Decreased expression (250):
RPS4Y1, NFATC3, AGR2, APOD, TFF3, TATDN2, KDM5D, IMPA2, HOPX, KANK2, SYNGR3, PBX1, KRT1, KIF20A, ARL4A, ALDH1A2, HOXC6, MFHAS1, TFF1, CHRDL1, AKAP7, PRKCB, OLFM1, MSX1, PRF1,
CCND2, NKG7, DCLK1, UGCG, EIF1AY, RASGRP1, SIRT3, DHRS11, ELANE, ZBTB20, CASP10, CXCL5, KIF14, G0S2, CST7, NES, CD99, CHKB, OLFM4, PRDX2, ACTC1, CTSG, AKR7A2, RBL2, DNMT3A,
GZMA, ATXN1, SLC27A2, DLGAP5, ACTA1, LCN2, S100A12, SUB1, LEPR, NELL2, PTCH1, FGFR3, GZMB, GZMH, RAD23B, TCF4, LY75, HEPH, ANP32E, NBPF10, SLC6A8, ARID4A, GAL, GLG1, NUSAP1,
NQO2, ARG1, SIAH2, SERPINE2, LBR, MCM6, DNMT3B, GNA11, PCSK5, ASMTL, AQP1, IFT74, DNA2, COL6A2, EDNRB, ENO2, FGF13, DSG1, FUBP1, CCL13, ARID1A, CARM1, DDHD2, RXRA, SPON2,
LORICRIN, ICMT, SLC39A6, RALGPS1, KLHL23, SPAG5, DEFA4, AZU1, SETBP1, USP48, CROCCP2, HSD11B1, CDC20, LY6D, VWF, COG2, BIRC5, FGFR1, HMGB1, PRC1, GSTA4, PLIN2, ANXA6, DPT, ELN,
KLF3-AS1, MYO5C, ID4, SMTN, COL1A2, CEACAM6, GYG2, SAXO6, CLEC11A, ZNF423, CHD9, CLC, ESR1, TRMT5, LTF, NUCKS1, UNC13B, GZMK, CCL4, NTS, NFIB, NEK2, POLE2, CD248, ACKR1,
TENT5C, DDX3Y, RASL12, NIPSNAP2, RORA, JARID2, TYMS, FKBP1B, GPM6B, DESI1, FBXW2, SPC25, MAP2K6, CENPF, NELFB, SLC3A1, SLC37A4, CEP350, ADCY3, P4HB, NSD2, HOXA10, RACGAP1, LUC7L3, KCND3,
SRC, NDN, CEP43, TNC, CEACAM8, LMNB2, CSRP3, NOVA1, POU5F1B, DMD, XK, TNNC2, RASA4, SETD5, KRT2, TBL1XR1, ELF2, RASIP1, TOP2A, AMT, ACYP1, DNM1, PIP, MS4A3, RAPSN,
AMMECR1, DNPH1, TCN1, PPA2, NANOG, CPA3, SMARCA4, SNX10, FOXM1, TSPAN13, IPO5, COL4A2, HSDL2, PIM2, AMACR, IL11RA, ALDH1A1, PENK, DES, CYP26B1, USP20, MMP12, AGTR1, NAA40, AKAP13,
CPB1, ITK, CRISP3, SACS, REC8, ASPM, POLG2, CENPX, ITGA6, TGFBR3, EFHD2, TMEM38B, PDZK1, BCL11B, CAV1, MAGEB2, ABCA5, EPHX2, MTCL1, BTN3A2, IFT81, TARP, TBL1X, PPM1B, CBX5

Gene list: ZBTB32
zinc finger and BTB domain containing 32.  (NCBI Entrez Gene Database, 27033)
Link: https://ncbi.nlm.nih.gov/gene/27033
